Gene list: Genes Down-Regulated In Expression In Drosophila S2 Line Encoding Toxic Repeat-Containing dsRNA GSE42910
Species: Mus musculus
Database: Enrichr library HDSigDB Mouse 2021
Study: GSE42910
Set type: gene signatures collected for Huntington's disease research
Resource: https://www.hdinhd.org/

Genes (161):
Mpc2, Phactr2, Ldhc, Ncam1, Mpv17l2, Acp7, Slc7a4, Rnf130, Azin2, Pck1, Mogat2, Fam135b, Cpt1c, Ecpas, Lalba, Fst, Slc2a1, Pigk, Rcor2, Phospho1, Azin1, Ube2q2, Ccna2, Cpt1a, Jagn1,
Rcor3, Uros, Gadd45b, Gadd45g, Chtf18, Aurkc, Mov10, Frmpd4, Pgghg, Ppp3ca, Zfand5, Erg, Robo1, Ddc, Impa2, Pdxp, Ugp2, Agpat4, Tada2a, Ube2q1, Ninj1, Jun, Hspa1b, Rnf148, Fchsd1,
Tubb4b, Pgp, Slc26a11, Tbxas1, Msra, Scap, Agpat3, Cpt1b, Pdf, Saxo2, Dab2, Ctdsp2, Spdef, Map3k13, Abcb4, Ldha, Atp9b, Rasl10a, Nfkb1, Exd1, Nop10, Gpd1, Rnf150, Ppp3cb, Cbl,
Pglyrp3, Fchsd2, Myo1c, Slc2a3, Slc24a4, Phactr3, Ldhb, Tmem231, Nsmce1, Hsdl1, Rasl10b, Slc12a8, Insc, Grik2, Gpd1l, Ugt1a5, Trim9, Fbxl4, Mogat1, Rin2, Myo1d, Rnf133, Apmap, Aaas, Awat2,
Saxo1, Slc25a34, Ctdsp1, Pck2, Naxd, Phospho2, Lyzl1, Pglyrp1, Myo1g, Opn4, Ctdspl, Pglyrp4, Relb, Rnf128, Grik1, Junb, Kcnj2, Pglyrp2, Ppp3cc, Efhd1, Ccna1, Piga, Rel, Atp9a, Kdsr,
Asns, Litaf, Mfsd11, Cpb1, Rela, Prdx6, Dnajc16, Pgd, Hsd17b14, Gstz1, Slc25a25, Jund, Ldhal6b, Ncam2, Park7, B3gnt4, Tubb2b, Rcor1, Hes1, Uqcrh, Cdc50a, Lyzl4, Casz1, Opa3, Efhd2,
Trim67, Gadd45a, Fam135a, D2hgdh, Crot, Ints12, Odc1, Rnf149, Tubb2a, Hspa1a, Myo1h
